MIR196A2 OE mouse GSE47500 sample 2932
Mus musculus, Enrichr library Gene Perturbations from GEO

Study: GSE47500
Set type: genes differentially expressed after knockdown, knockout, mutation or overexpression of the named gene
Resource: http://www.ncbi.nlm.nih.gov/geo/

Up-regulated or higher (169):
Selenop, Atp2b2, Vat1l, Cartpt, Stip1, Ddx17, Slc2a13, Calb2, Ppp1ca, Id4, Apbb1, Sh3bgrl3, Ank3, Napb, Penk, Rap1gap, Pgam1, Hspa5, Ubc, Gpr88, Rcn2, Plekhb1, Fam13b, Atp5mc3, Ociad1,
Pde1b, Nefm, Cplx1, Dgkd, Ndrg2, Arl3, Eeig1, Sst, Anln, Anapc13, Chd5, Gjc2, Scg5, Scg2, Rps5, H2ac21, Snhg11, Nap1l5, Cmtm5, Rgs9, Maged1, Zcchc12, Rasgrp2, Nrn1, Ip6k1,
Mcf2l, Meg3, Cox5a, Pcbp1, Adora2a, Calr, Plp1, Ido1, Serinc1, Rasgef1a, Vti1b, Slc32a1, Inpp5j, Pln, Psap, Snrnp70, Actn2, Oaz1, Ppp1r1a, Ndufa1, Hnrnpul2, Prkacb, Gpr83, Klf9, Clstn3,
Camk2b, Ppp1r1b, Xbp1, Rbfox3, Cox8a, Bcas1, Kctd1, Atp9a, Dck, Plk5, Kcnab1, Ndrg4, Mfsd2a, Rgs4, Tesc, Ddn, Tiam1, Calm3, Gnb5, Polb, Mbp, Rfng, Psmd4, Zc3h7b, Sort1,
Gpr37l1, Pcp4, Ptpn5, Uchl1, Mid1ip1, Purb, Sorbs1, Dbp, Cox4i1, Hnrnpd, Tef, Hpca, Kif5a, Actb, Slc6a1, Calm1, Pbx2, Mobp, Snap25, Dmkn, Idh3g, Prkcb, Ndufb2, Celf5, Neat1,
Spcs1, Atp1b1, Rgs14, Dctn2, Ahsa1, Pin1, Mapre2, Gpx4, Cplx2, Slc1a3, Ckb, Cpe, Pde10a, Psd, Tmem191, Scn4b, Camkk2, Ppp2r2c, Slc25a4, Fkbp2, Rasd2, Zcchc24, Ppp3ca, Gja1, Dmtf1,
Ptgds, Ptn, Itpr1, Matk, Pop5, Pkp4, Dpp7, Wipf3, Camkv, Cldn11, Sipa1l1, Lmo4, Hnrnpm, Prpf6, Wnk1, Anks1b, Gatm, Lrrn3, Ermn

Down-regulated or lower (431):
Arfgap1 Wdr7 Fau Tmx4 Spast Atp1a3 Hsp90ab1 C18ORF32 Cnrip1 G3bp2 Atf4 Rab3gap1 Kif5b Bex1 Klhl13 Tceal5 Psmd1 Mrfap1 Wasf1 Gdap1 Slc22a17 Bscl2 Golm2 Sf3b2 Adam9
Fhl1 B2m Gal Mal2 Gprasp1 Chchd1 Cd164 Rabac1 Rac1 Herc1 Uqcr10 Pitpnm1 Sv2a Papss1 Ngdn Ppm1e Prickle1 Antkmt Tbr1 Wdr6 Atp6v1b2 Rpa1 Idh3a Snap47 Ensa
Ndufb9 Ran Ddx47 Psma7 Psma2 Gpc1 Glul Kbtbd7 Endod1 Asns Fto Arpc5l Cmas Psmb6 Itgav Atp6v1g2 Adprh Tmeff1 Dusp26 Tppp Abhd8 Nisch Park7 Rraga Cck
Clip3 Arl5a Timm8b Herc3 Chd3 Ildr2 Ddx25 Tsc22d1 Dnajc5 Slc39a6 Ddx24 Egr4 Med21 Ppp2r1a Atp6v1d Nrxn3 Maea Pafah1b1 Mrpl2 Mrpl20 Pcmt1 Hars1 Stx7 Cirbp Ddx3x
Bclaf1 Ndn Ntm Hspb1 Khdrbs3 Cic Prkaca Grb2 Fbxl16 Pfdn5 Dcaf7 Atp5f1a Zer1 Prkar1a Flot1 Eef2 Ube2z Usp9x Gpr19 Mgll Hdgfl3 Ndufb7 Stmn4 Scg3 Vim
Rasgrp1 Ik Clmn Impact Hint1 Ndufa9 Smarca2 Adrm1 Cul3 Gnai1 Mcl1 Tial1 Gjb6 Ndufs7 Tmem130 Sirpa Kctd2 Eif3h Tspan7 Disp2 Basp1 Sv2b Dhrs7 Dhrs1 Abi2
Kctd10 Chmp4b Tbrg1 Ctbp1 Cdv3 Pi4ka Psmd14 Hp1bp3 Rnf11 Sparcl1 Tmx1 Ets2 Opcml Bace1 Marcks Ctsd Timp2 Khdrbs1 Slc12a5 Aftph Cd81 Fbxw7 Bmi1 Hgsnat Nfkbia
Ap2b1 Gas5 Dkk3 Vma12 Vamp2 Atxn10 Itm2c Celf4 Csnk1d Oat Ubxn1 Tro Scrg1 Reps2 Mrps34 Fbxo9 Ndufb6 Immt Rasgrf1 Sar1a Hr Glrb Rnft2 Dpp10 Macf1
Thap12 Rabgap1 Prkar2b Tuba1a Abca1 Slc4a10 Cmpk2 Erp29 Ndrg3 Arc Pappa Huwe1 Tmed9 Gabra4 Arhgap6 Ptprs Adam23 Hsbp1 Hagh Rnf220 Prdx2 Ppp2ca Mocs2 Polr2e Chchd10
Fkbp3 Ppa1 Nedd8 Itm2b Pdcd4 Rph3a Tbcb Sgk1 Snx3 Kif1b Frg1 Hs3st2 Dlg1 Xpot Vps41 Dnm1 Arl8b Got2 Tax1bp1 Mib2 Eif1 Pkia Spop Hnrnpab Dstn
S100a6 C1qa Vps28 Napg Map2k1 Anapc7 Rap1gds1 Psmc3 Armcx1 Ndufv1 Eri3 Vps29 Gsto1 Prnp Morf4l2 Arhgap1 Bex2 Tanc2 Atp6ap1 Rap1gap2 Pcnp Tusc3 Mrpl50 Acot8 Egr1
Tle4 Gdi2 Plvap Sh3gl2 Psmc2 Sdhb Cuedc2 Eif4h Ube2l3 Uqcrc2 Aip Bcl11b Gde1 Nipsnap2 Rabgap1l Vps4a Prelid1 Prkar1b Svop Ufc1 Vps26a Clu Foxo6 Mtmr6 Mctp1
Cct2 Snx10 Nrxn2 Clta Cct4 Lamp2 Gda Acadm Rtn1 Pebp1 Canx Anapc16 Gabrb3 Etl4 Dnajc6 Pdxp Parl Psmd13 Tagln3 Sppl3 Gpm6a Atp6v0e2 Tapt1 Cs Elp2
Rps6ka5 Add1 Fhod3 Sdha Btbd10 Atrx Coxfa4 Eef1a2 Dnm1l Mras Mgrn1 Pja2 Nipsnap1 Ndufa12 Rab3a Kif5c Exoc7 Rpl8 Bex3 Pld3 Tmem176b App Ncald Inpp5f Sumo3
Sparc Ctsb Necap1 Foxg1 Tppp3 Sp7 Tgfbrap1 Ssx2ip Abat Ndufa10 Tra2b Reep5 Uqcrc1 Dnajc7 Atp5f1d Larp6 Rpl4 Rnasek Acd Aldoc Adnp Ubqln2 Lamp1 Rab6b Fos
Mllt11 Jakmip1 Tmem158 Rpl15 Dnajb1 Arpc5 Mtx1 Zic1 Nars1 Atp5mc1 Klhdc10 F3 Id3 Cadm1 Mdp1 Hnrnpa0 Casd1 Lrpap1 Nlgn2 Tspan3 Midn Rack1 Col1a1 Amph Prmt1
Nr4a1 Higd2a Ugcg Fkbp1a Eid2 Luc7l3 Atmin Csnk1a1 Hspa2 Ctss Poldip2 Lin7c Gng2 Eif3c Ppp2cb Fam107a Plekha1 Usp22 Cltc Ppp3cb Rnf114 C8b Nalf1 Pgrmc1 Ifi27
Gap43 Atp6v1a Gria3 Uqcrfs1 Cox7a2 Atp6v1c1
